# Alfaxalone

Organism: Homo sapiens
Source: Enrichr library LINCS L1000 Chem Pert Consensus Sigs
Set type: genes differentially expressed after treatment with a drug or compound
Resource: https://maayanlab.cloud/sigcom-lincs/#/Download

Up-regulated or higher (243):
RND3, GPX2, SYT1, CTSE, CD36, DCPH1, MFAP2, PTGER4, SPINK5, PSMF1, GZMA, CIAPIN1, TMEM14A, ADM, OTULINL, GALNT6, IL1RN, CTSC, XPO7, KCTD14, NPM3, TFPI2, LYZ, WDTC1, TIAM1,
INSM1, SLC35D1, GPR65, SERPINB6, TRAF4, DHRS11, PSMD2, EIF5B, CD48, ASCL1, CD3E, DMTF1, TCIM, AHSP, GGH, ZC2HC1A, DNASE1L3, RBBP8, PAN2, MYCL, PTPRN2, FKBP10, AKR7A3, DYNC1LI2, SELENBP1,
PRSS3, CXCL14, CHST7, SCG3, FAM131A, CCN2, IKBKE, GPATCH8, CRABP1, EPB42, SEC11A, IGSF6, ZSCAN18, ADAM19, JCHAIN, GEM, TOB1, FYB1, TSPAN13, KRT15, ADIRF, PRDX2, CYB561, SLC47A1, GATA6,
GAREM1, RBM34, RNF167, CD300A, TUBB2B, TMEM131, TRAT1, CCN1, NCAPH, SLC6A14, GZMK, FOXJ3, G0S2, BBOX1, CEACAM7, NEU1, DKK1, PBLD, ST6GALNAC2, PNMA2, RBPMS, C7, CCL19, ISL1, TUBB6,
CEACAM5, COL4A6, TFF1, KLRB1, GBA3, MDFIC, ACAA2, BCHE, FLRT3, ESR1, KCNJ16, ECHDC2, CFDP1, LY86, CXCL12, MGLL, IL7R, CD177, UBQLN2, AKR7A2, TSPAN4, NKG7, TMEM176B, SALL2, CNPPD1,
ATP13A3, NETO2, TOX, CDH1, SFRP1, CNPY3, EDNRB, IL1B, CRISPLD2, KRAS, NFATC3, SLC17A3, CDK5RAP3, CCR2, ID1, TFF3, RET, GSTA4, CXCL13, CYCS, ZNF185, CD3D, ROBO1, CCR5, CDKN1B,
RGS5, FBXO11, THAP11, NR2F2, MARCKS, ALDH1A3, ARHGEF40, PXDC1, DCK, SMC1A, POLG2, PDLIM2, AOC1, FBXL12, ANXA6, TCN1, TPBG, BEX1, PHACTR2, TUBB2A, PLIN2, GINS2, NR2F6, AREG, AGR2,
RAB20, S100A8, NAP1L2, VGF, MYBL1, SETD6, ABAT, TMEM176A, NDNF, CEACAM6, RTN1, DNAJC12, NELL1, KLF10, ELF5, LAMP5, CCL5, PAK1, TTC39A, TXNDC9, BANK1, BMP2, SCGB2A2, AKT3, PROM1,
DCTN2, TDP2, PRF1, PLBD1, FGFR1, IFRD2, ACTL6A, FGL2, INA, ITGAL, AQP3, NINL, ATP6V1D, COG2, LCK, USP6NL, FKBP1B, NPY1R, PLS3, PLK1, S100A12, FMO2, HDAC9, NTS, CHGA,
VCAM1, ITK, ADGRL2, MCOLN1, COTL1, RNF5, IL2RB, RFC2, CHGB, PNMA1, AKR1B10, PTCH1, COX16, FSD1, SLC25A24, CD8A, VPS28, PLAC8

Down-regulated or lower (247):
ABLIM1, ACACA, ACTA1, ACTN1, ACTN2, ADAMTS1, AEBP1, AGPAT5, AHCYL1, ALCAM, ALOX5, APLP2, APOB, APOC3, AQP4, ARHGAP29, ARHGEF3, ARPP19, ATP2A1, ATXN1, AUTS2, AZGP1, AZU1, BID, BIK,
CALCRL, CALML5, CCDC86, CCL20, CCND2, CD74, CD9, CD99, CDC25B, CDC42EP1, CELSR1, CEMIP, CFH, CHI3L1, CHST1, CKM, CKMT2, CLEC11A, CLEC5A, CNOT4, COL11A1, COL15A1, COL9A2, COL9A3, COMP,
COMT, COX7A1, COXFA4L2, CRIP1, CSRP3, CST6, CSTA, CTNNB1, CTSG, CYBRD1, DAAM2, DCN, DDX3Y, DHRS2, DLK1, DOCK4, EIF1AY, ELANE, ELMO1, EMP3, EMX2, ENC1, ETNPPL, ETS2, EXT1,
F13A1, FABP6, FKBP5, FLG, FN1, FTH1, G3BP1, GAS1, GAS2L1, GFAP, GJA1, GMFG, GPNMB, GPRC5B, GRK2, GSN, HBB, HBS1L, HHEX, HP, HSPA8, HSPA9, IER5, IFITM3, IL1R1,
IPO13, IRS2, ISLR, ITGA5, ITGAV, ITPKB, ITPR1, JCAD, KCNJ2, KDM5D, KIAA0930, KLHL2, KLHL41, KLK10, KLK5, KLK6, KLK8, KRT23, KRT81, LAMP2, LBP, LCN2, LDB3, LGR5, LIMCH1,
LOX, LRIG1, LRRC15, LSM5, MAGEA3, MAGEA6, MAGEB2, MAP1A, MAP3K5, MAP7, MB, MCCC2, MFAP3L, MID1IP1, MMP13, MOBP, MOCOS, MS4A3, MTUS1, MYBPC1, MYBPC2, MYH2, MYL1, MYL2, MYOT,
MYRF, NID2, NKX3-1, NR1H2, NRGN, NRXN3, NT5E, NTRK2, NUPR1, OLFML2A, PBX3, PDE10A, PDE4B, PDE4DIP, PDP1, PEA15, PEG3, PHKA1, PLA2G2A, PLK2, PMP22, POLR2I, PRAME, PRDM2, PRKCSH,
PRRG1, PRTN3, PSD4, PTPRG, PYGM, QKI, RANBP1, RASGRP3, RBPJ, RGCC, RHOB, RIPK4, RNASE1, RNF141, RPS4Y1, RPS6KA2, RRAGD, RTN2, RTN3, RUNX1, SAV1, SCARB1, SELENOP, SERHL2, SERINC5,
SHTN1, SLC12A2, SLC1A3, SLC38A2, SLC48A1, SLC7A11, SLN, SMAD1, SMPX, SOD2, SORBS2, SPEN, SPON2, SPRED2, SST, STAR, STATH, STUB1, SUPV3L1, SYBU, TAOK3, TCF4, TCTA, TDO2, TF,
TGFBI, THBS2, TIMP1, TMEM144, TNFRSF11B, TNNC1, TNNC2, TNNI1, TNNI2, TNNT1, TPD52L1, TPM3, TPST2, TTN, TUBB4A, TWIST1, TYMP, UGT8, VWA1, WFDC2, YBX3, ZBTB16
